Organism: Mus musculus
Source: Enrichr library HDSigDB Mouse 2021
Set type: gene signatures collected for Huntington's disease research
Resource: https://www.hdinhd.org/

Genes (101):
- Anks1b (ankyrin repeat and sterile alpha motif domain containing 1B)
- Ccdc117 (coiled-coil domain containing 117)
- Myt1l (myelin transcription factor 1-like)
- Phactr2 (phosphatase and actin regulator 2)
- Prkce (protein kinase C, epsilon)
- Otx1 (orthodenticle homeobox 1)
- Faap100 (Fanconi anemia core complex associated protein 100)
- Chrm1 (cholinergic receptor, muscarinic 1, CNS)
- Abca7 (ATP-binding cassette, sub-family A member 7)
- Elavl2 (ELAV like RNA binding protein 2)
- Fam107a (family with sequence similarity 107, member A)
- Ckb (creatine kinase, brain)
- Zbtb18 (zinc finger and BTB domain containing 18)
- Ggact (gamma-glutamylamine cyclotransferase)
- mt-Nd6 (NADH dehydrogenase 6, mitochondrial)
- Eif4g1 (eukaryotic translation initiation factor 4, gamma 1)
- Pom121 (nuclear pore membrane protein 121)
- Brinp1 (bone morphogenic protein/retinoic acid inducible neural specific 1)
- Chmp4c (charged multivesicular body protein 4C)
- Spns2 (SPNS lysolipid transporter 2, sphingosine-1-phosphate)
- Zfp36l1 (zinc finger protein 36, C3H type-like 1)
- Casp8ap2 (caspase 8 associated protein 2)
- Eef1a2 (eukaryotic translation elongation factor 1 alpha 2)
- Fbxl4 (F-box and leucine-rich repeat protein 4)
- Col4a1 (collagen, type IV, alpha 1)
- Hapln4 (hyaluronan and proteoglycan link protein 4)
- Mapk4 (mitogen-activated protein kinase 4)
- Phactr1 (phosphatase and actin regulator 1)
- Kcnh3 (potassium voltage-gated channel, subfamily H (eag-related), member 3)
- Casp3 (caspase 3)
- Gnao1 (guanine nucleotide binding protein, alpha O)
- Hs6st3 (heparan sulfate 6-O-sulfotransferase 3)
- Iqsec2 (IQ motif and Sec7 domain 2)
- Lbhd1 (LBH domain containing 1)
- Ddit4l (DNA-damage-inducible transcript 4-like)
- Trim46 (tripartite motif-containing 46)
- Ylpm1 (YLP motif containing 1)
- Srebf2 (sterol regulatory element binding factor 2)
- Zfp957 (zinc finger protein 957)
- Wnt8b (WNT family member 8B)
- Gabra3 (gamma-aminobutyric acid type A receptor subunit alpha 3)
- Cklf (chemokine-like factor)
- Dhtkd1 (dehydrogenase E1 and transketolase domain containing 1)
- Adcy5 (adenylate cyclase 5)
- Eea1 (early endosome antigen 1)
- Cnr1 (cannabinoid receptor 1)
- mt-Co1 (cytochrome c oxidase I, mitochondrial)
- Plk2 (polo like kinase 2)
- Syt10 (synaptotagmin X)
- Sik1 (salt inducible kinase 1)
- Sco1 (SCO1 cytochrome c oxidase assembly protein)
- Slc5a5 (solute carrier family 5 (sodium iodide symporter), member 5)
- Rbm15 (RNA binding motif protein 15)
- Traf3ip3 (TRAF3 interacting protein 3)
- mt-Cytb (cytochrome b, mitochondrial)
- Ehmt2 (euchromatic histone lysine N-methyltransferase 2)
- Samd1 (sterile alpha motif domain containing 1)
- Cacnb2 (calcium channel, voltage-dependent, beta 2 subunit)
- Tctn2 (tectonic family member 2)
- Bag6 (BCL2-associated athanogene 6)
- Sema7a (sema domain, immunoglobulin domain (Ig), and GPI membrane anchor, (semaphorin) 7A)
- Pld3 (phospholipase D family member 3)
- Exd2 (exonuclease 3'-5' domain containing 2)
- Phyhip (phytanoyl-CoA hydroxylase interacting protein)
- Slc23a2 (solute carrier family 23 (nucleobase transporters), member 2)
- Hykk (hydroxylysine kinase 1)
- Hmgb1 (high mobility group box 1)
- Cep78 (centrosomal protein 78)
- Plekha5 (pleckstrin homology domain containing A5)
- Srpk1 (serine/arginine-rich protein specific kinase 1)
- Rprm (reprimo, TP53 dependent G2 arrest mediator candidate)
- Srrt (serrate RNA effector molecule homolog (Arabidopsis))
- Krt9 (keratin 9)
- Nedd4l (neural precursor cell expressed, developmentally down-regulated gene 4-like)
- Zbtb46 (zinc finger and BTB domain containing 46)
- Cactin (cactin, spliceosome C complex subunit)
- mt-Nd2 (NADH dehydrogenase 2, mitochondrial)
- Rai1 (retinoic acid induced 1)
- Kcnab1 (potassium voltage-gated channel, shaker-related subfamily, beta member 1)
- Asxl1 (ASXL transcriptional regulator 1)
- Plod1 (procollagen-lysine, 2-oxoglutarate 5-dioxygenase 1)
- Klf11 (Kruppel-like transcription factor 11)
- Baiap2 (brain-specific angiogenesis inhibitor 1-associated protein 2)
- Dpp10 (dipeptidylpeptidase 10)
- Myo5c (myosin VC)
- Utp23 (UTP23 small subunit processome component)
- Usp6nl (USP6 N-terminal like)
- Ankrd35 (ankyrin repeat domain 35)
- Vwa3a (von Willebrand factor A domain containing 3A)
- Epb41 (erythrocyte membrane protein band 4.1)
- Dpysl3 (dihydropyrimidinase-like 3)
- Sntb2 (syntrophin, basic 2)
- Lrfn4 (leucine rich repeat and fibronectin type III domain containing 4)
- Gpm6b (glycoprotein m6b)
- Dact1 (dishevelled-binding antagonist of beta-catenin 1)
- Hcn3 (hyperpolarization-activated, cyclic nucleotide-gated K+ 3)
- Zmynd8 (zinc finger, MYND-type containing 8)
- Celf1 (CUGBP, Elav-like family member 1)
- Tmem121b (transmembrane protein 121B)
- Ppp2r5d (protein phosphatase 2, regulatory subunit B', delta)
- Chn1 (chimerin 1)

Set: Genes Changed In iSPNs Of 3 Mon HdhQ170 Vs HdhQ20 PMID32681824
Study: PMID:32681824
